Gene set: Down-regulated Soluble Proteins In Cerebral Cortex Of 8 Wk R6/2 Mice PXD004973
Species: Homo sapiens
Database: Enrichr library HDSigDB Human 2021
Set type: gene signatures collected for Huntington's disease research
Resource: https://www.hdinhd.org/

Genes (756):
MYO5A, EIF6, M6PR, SF3B5, NEU1, APPL1, BCAP31, P3H4, PTRHD1, SURF4, EIF3D, FASTKD1, GNAS, GNAT2, DYNLT3, RBM14-RBM4, MOG, PDXK, CDC37, PCP4, GON7, CADM2, NGEF, HSBP1, APOE,
ARAF, PSMD3, RHBDF1, ACHE, PHACTR1, EPB41L1, BRK1, BLVRA, MCM4, CHGB, AQP4, UCHL1, NDUFB7, CHMP5, EZR, VPS26A, HMGCS1, NME2, ANKRD17, RBM14, TIMM10, DPYSL4, FKBP3, GRB2, DNAJA2,
WASF3, MYH6, DNM3, TXNRD2, PDCD10, PRODH, GPC1, SNAP29, EEF1D, ACBD3, NAP1L4, HINT2, H2AX, KAT7, CSNK2B, OTULIN, SLC39A12, MYL3, DBN1, PPIA, EEF1G, WDR33, DNM1L, APP, MAP2,
SIRPA, CYB5B, IMMT, BRSK2, CST3, MT-ND3, HSP90AB1, DDX17, MT3, HMOX1, SRSF3, HAGH, SERBP1, HIBCH, SRRM2, NCAM1, CENPU, NDRG1, MCEE, FXYD7, RCN2, ISY1-RAB43, NSF, TRAF6, HOOK3,
TMX1, ICAM5, SARDH, NDUFS7, MSRA, BSN, ATP6V1G2, PCSK1, CNRIP1, RAB11FIP2, CAMK2D, TUBG1, PLPPR4, PMPCA, NHLRC1, ABLIM1, PTMA, ELMO3, FKBP1A, ESD, TMEM256, NAB2, ZNF236, CISD1, NAPA,
ADD1, KIF21A, PSME2, CACNG3, COPS8, PIN1, AHCYL1, ZNF316, EIF3CL, GRIK3, UBE2L5, MPP2, SST, ATP6V1E1, PSMC1, TUBB3, SF3A2, MYH10, LY6H, CCDC187, PSPC1, MOB3C, SNAP25, CNIH4, ZHX3,
CCDC177, OSBPL1A, CSPG5, GOLGB1, NADK2, HNRNPA3, REL, ELP5, KLHL25, HMGB2, RANBP1, NUDT3, SLC6A9, SETSIP, DLG1, RAC3, RPS20, SRGAP2, MOB4, NDUFA1, SIPA1L1, NEFM, SH3BGRL3, THSD4, RPN2,
SEC22B, TUBA3C, TSPAN2, USP9Y, EIF3C, BAALC, EEF1A2, PEA15, ATP1A2, RPL15, EPHA3, CARHSP1, SFPQ, CAPN2, ABI2, DNAJA3, PRKCSH, TIMMDC1, CTBP1, TTC19, ERMN, SYNRG, ATP2B4, NDUFV3, STX12,
CALM3, CDKN1B, RPL37A, CLVS1, PEX11B, ARIH1, SMC5, EIF1, EIF4A1, MKI67, ACTB, CDC42SE2, GSN, SUMO3, SVOP, CARS2, DYNC1I2, GNA14, SDCBP, TCEAL5, PPP1R9A, DNM2, MAPT, EPHA4, FUT8,
NFAM1, OGFRL1, HPCAL4, PDE7A, DARS1, CX3CL1, RAB35, NUMA1, PYM1, AARS1, GLS, ARPC3, MYL12B, BCLAF1, CDIN1, STX7, CRIP1, CTNND2, ITPA, PPP1CC, RHOB, FKBP1C, GNAL, EXOC4, SCRN1,
FAM162A, RIMS1, APOA1, ATP2B1, ANP32CP, PSIP1, TIMCC, AGFG1, STMN1, CALM1, HACD2, PIP5K1C, RMDN3, TCEA1, PHYHD1, GAP43, TUB, SLC1A2, TMSB4X, DNAJC6, MGA, LMBRD2, L1CAM, MAN1A1, SCAMP1,
SPRED2, DCTN1, ELF3, PGD, EXOC1, LYZ, ATP6V0A1, GGCT, KIAA1217, DPYSL5, SHROOM2, HSP90AB3P, FUS, KIAA0513, ARFIP2, LXN, KANK4, VCAN, REEP2, POU3F4, ADK, GPRIN1, ARMC1, PEBP1, SDC3,
CPLX1, KCTD10, PPP2R2A, MAIP1, ARHGDIA, ABCB9, HSP90AA4P, THRAP3, UQCC2, LPAR1, LZTS1, RELL2, HNRNPH2, PDE1A, ZNF512, CNPY2, SEC61B, NDUFB8, CHGA, ALDH6A1, MANF, RPLP2, ROCK2, CHCHD6, KIAA0232,
HEBP1, SCG5, SALL3, KIRREL2, KCND2, PTPRS, DCUN1D2, ATP5IF1, GSG1L, AHSG, ITPKA, RPH3A, FAM120A, RBM22, CDC42, TLCD4, SLC35A3, SPTBN1, DLGAP4, PSMD9, PYGM, MESD, GRID1, SNCB, BASP1,
DDX19A, CALM2, SLAIN1, NDUFA10, LIN7A, SFSWAP, CDH13, IGSF8, CNP, MYL12A, RPL37AP8, RAB11FIP5, HNRNPK, FAM131B, PAK3, PCYT2, GSKIP, CD34, PPM1A, PPP1R16A, CCDC92B, ATP5PD, CERS1, GABBR2, LMNB1,
SLC20A1, EWSR1, SNPH, ANGEL2, TPR, CLDN11, TUBB4A, HMGB1, CLMN, CAP2, GCH1, EID2, MRPL24, RPS6, SLC17A8, SCAMP3, LAGE3, CRK, ATP1B2, UQCRHL, PSMD5, ARHGEF2, CRELD1, LMNA, ISY1,
SFR1, ACTN4, EIF4H, HOMER1, RBM4B, GNE, MTMR1, CMSS1, UQCRFS1P1, HNRNPA1, BRMS1, TMSB15A, CDK4, YWHAE, NAA10, NDUFA3, YWHAH, TMSB10, NHSL2, TPM1, DPYSL2, NCAM2, SLC8A2, PCDH1, USO1,
ATP5F1D, MYL6B, SLC4A10, FABP3, NUDT10, NT5DC3, SRSF2, OXA1L, HBP1, AGO2, AMBP, CYTH2, CERS2, FAIM2, HNRNPU, REEP5, CIAPIN1, TMED7-TICAM2, TMED7, PFKFB4, LTV1, PRKCD, VPS33A, B3GAT3, PCYT1B,
ACTN1, TSFM, EXOG, CRYZ, YWHAG, CELSR3, KCNJ2, ARB2A, RTN4, STMN2, ITSN1, UBQLN2, RB1CC1, SEC62, PHB2, MAP1A, WDR13, SRL, SNAP91, LRRFIP2, C5, NUCB1, DLG3, ALB, MEF2A,
ADD2, PKM, PPP1R12A, CEP63, AGAP3, CLU, SF1, MT2A, EHD3, TCEAL3, STK32C, SLIT1, KCNJ4, THYN1, RAB11A, SEZ6L, CIAO1, HNRNPA1L2, RTN3, TUBA3D, EEF1B2, C2CD2L, SEMA6A, STX1B, GSE1,
LMNB2, SYNPO, SEC13, MPRIP, BCAM, STRN3, ATP6V0A4, PTK2B, PEX5L, DNPEP, NUDT11, TMEM121B, MAPRE3, CYC1, TARS2, SRCIN1, GLUL, HIP1R, HABP4, CCSAP, S100A10, GNAI1, LETMD1, KDM7A, CAPZA2,
PDP1, KRT25, ATP2A1, GNB2, TMPO, ARFGAP2, CHST14, EPHB2, FSCN1, GNB4, NME1-NME2, PRRT2, ATCAY, FNBP4, AHSA1, SNCA, PPP3CB, HNRNPA2B1, GPM6A, SPTAN1, GPR162, EPHA7, PHYHIP, TTC9C, VAMP4,
ACSL6, SLC25A23, MINK1, NAE1, DTD1, FABP5, GAS7, SERPINC1, PPP1R1A, FHL2, TRIM2, PCP4L1, S100B, RNF141, TERF2IP, ATP6V1A, CHTOP, YWHAB, NIT1, CAPZB, ACADSB, HSP90AA1, DDX19B, SGTA, ATP6V0C,
SEC14L5, LGALS1, HNRNPDL, HDGF, NMT1, LSM12, BRD1, LASP1, AKAP7, BAX, DNAJC5, CNKSR2, GABRA1, RFFL, CCDC149, EHMT2, UQCRC1, TMEM106B, PPP3CA, TOM1L2, CRELD2, YES1, PSMB1, GALNT6, DYNLL2,
FABP5P3, PPP6R2, SV2C, KGD4, ACBD6, KIFBP, COX6A1, MFSD6, LYRM4, MAP3K15, UBE2L3, GNG10, STUM, MPDZ, CYRIA, TEX264, ACTR1A, RPL10L, MT1X, PCSK1N, SLIT2, EIF2B1, CADM4, EIF2S3, ELMOD1,
SET, FRRS1L, CZIB, MYADM, ZNF334, SIRPB1, SLC24A2, CLSTN1, VTI1B, ATP5PF, ATP6V1E2, MOCOS, TMEM132B, NLN, ATP1A1, SDHAF1, RBMS1, BCL2L13, CNTN3, ATP6V1B2, NDUFB5, GLDC, CALB1, CCT6B, IGSF5,
PSMC4, SUMO2, SPTBN2, TAF2, EIF2S3B, WASF1, PPM1E, ADAP1, PSMD2, CASK, OSBPL3, GDAP1, TRAPPC2, DYNLL1, GOLGA1, DBNL, TUBB1, TANGO2, DENND1A, CA8, ARF5, GRK2, NME2P1, CASKIN1, PRRT1,
GSK3B, TFG, ABHD12, UQCRH, ATP5MK, FKBP7, NTRK2, GPSM1, ACTC1, YBX1, RPL32, DNPH1, RBM4, PPP1R9B, VGF, ATP6V1B1, CDK6, SIRPG, CTTN, USP9X, DGKB, ADCK1, TXN2, MRPL12, DRC7,
TTYH1, SPARCL1, PPP1R14B, COTL1, WASL, PNPO, CMC2, TLE5, BTBD8, UQCRFS1, DEPTOR, APLP1, NDUFV2, RNF214, PHYHIPL, FMN2, ACTN2, CLDND1, HNRNPA1L3, TRAP1, HIF1AN, TMEM9B, PGAM2, TPH2, NPTN,
ARL6IP5, STX1A, ZDHHC5, SEPTIN3, DAG1, VAPA, AIFM1, NT5C, VTN, PHPT1, ALYREF, CSRP1, DDAH2, GNAI3, NDUFB4, G3BP1, TUBAL3, SEH1L, VAMP2, FBXL16, HNRNPF, PURA, CANX, RBX1, ANP32D,
RPS28, CACNG2, NDUFAF2, PLAA, NAXD, ANP32A
